# BRD-A25234499_aminoglutethimide_HCC515_6.0_h_10.0_um

Organism: Homo sapiens
Source: Harmonizome dataset LINCS L1000 CMAP Signatures of Differentially Expressed Genes for Small Molecules
Set type: small molecule perturbation
Association: gene-small molecule associations by differential expression of gene following small molecule perturbation
Measurement: gene expression by L1000 assay

Increased expression (36):
1060P11.3, ACTN1, BMI1, CDC14B, CHL1, CHPT1, CLIC4, CRIP1, HNRNPD, IGFBP2, IL6ST, JMJD6, LTF, MARCKSL1, METRN, MFAP3L, MSX1, MYB, NPY, RARRES1, RCAN1, S100P, SATB2, SERPINE2, SH3YL1,
SIAH2, SLC27A2, SPRY2, SRSF7, TBXA2R, TGFBI, TIAM1, TJP2, TNC, VCAM1, WNT5A

Decreased expression (44):
- ACKR3 (atypical chemokine receptor 3)
- CILP (cartilage intermediate layer protein)
- C1orf116 (chromosome 1 open reading frame 116)
- SEMA3C (semaphorin 3C)
- MFAP2 (microfibril associated protein 2)
- CD93 (CD93 molecule)
- PTN (pleiotrophin)
- IGF1 (insulin like growth factor 1)
- DENND1B (DENN domain containing 1B)
- GULP1 (GULP PTB domain containing engulfment adaptor 1)
- PTP4A3 (protein tyrosine phosphatase 4A3)
- HEATR1 (HEAT repeat containing 1)
- PKIA (cAMP-dependent protein kinase inhibitor alpha)
- FBN2 (fibrillin 2)
- NEB (nebulin)
- DACH1 (dachshund family transcription factor 1)
- SFRP1 (secreted frizzled related protein 1)
- MAOA (monoamine oxidase A)
- RUNX1T1 (RUNX1 partner transcriptional co-repressor 1)
- PELI1 (pellino E3 ubiquitin protein ligase 1)
- TNFSF10 (TNF superfamily member 10)
- LAMP3 (lysosome associated membrane protein 3)
- CD24 (CD24 molecule)
- NCF2 (neutrophil cytosolic factor 2)
- AURKB (aurora kinase B)
- CORO1A (coronin 1A)
- ERBB4 (erb-b2 receptor tyrosine kinase 4)
- LGALS1 (galectin 1)
- ALOX5AP (arachidonate 5-lipoxygenase activating protein)
- LMO3 (LIM domain only 3)
- CYP4B1 (cytochrome P450 family 4 subfamily B member 1)
- EDNRA (endothelin receptor type A)
- TMSB15A (thymosin beta 15A)
- SOX11 (SRY-box transcription factor 11)
- CCND2 (cyclin D2)
- PBX1 (PBX homeobox 1)
- BTG2 (BTG anti-proliferation factor 2)
- PEG10 (paternally expressed 10)
- INAVA (innate immunity activator)
- VCAN (versican)
- PEG3 (paternally expressed 3)
- MMP2 (matrix metallopeptidase 2)
- PBX3 (PBX homeobox 3)
- TNNC1 (troponin C1, slow skeletal and cardiac type)
